# LJP005 MCF7 24H-NVP-AUY922-0.37

Organism: Homo sapiens
Source: Enrichr library LINCS L1000 Chem Pert
Set type: genes differentially expressed after treatment with a drug or compound
Resource: https://clue.io/

Up-regulated or higher (91):
- ABCC5 (ATP binding cassette subfamily C member 5)
- ABHD4 (abhydrolase domain containing 4, N-acyl phospholipase B)
- ADAM10 (ADAM metallopeptidase domain 10)
- ADI1 (acireductone dioxygenase 1)
- AFF1 (ALF transcription elongation factor 1)
- AKAP9 (A-kinase anchoring protein 9)
- ALCAM (activated leukocyte cell adhesion molecule)
- AMPD3 (adenosine monophosphate deaminase 3)
- ASCL1 (achaete-scute family bHLH transcription factor 1)
- BAZ2B (bromodomain adjacent to zinc finger domain 2B)
- BCAM (basal cell adhesion molecule (Lutheran blood group))
- BNIP3L (BCL2 interacting protein 3 like)
- BRD8 (bromodomain containing 8)
- CCDC28A (coiled-coil domain containing 28A)
- CCNG1 (cyclin G1)
- CCNG2 (cyclin G2)
- CGA (glycoprotein hormones, alpha polypeptide)
- COBL (cordon-bleu WH2 repeat protein)
- COL1A2 (collagen type I alpha 2 chain)
- COL4A5 (collagen type IV alpha 5 chain)
- CRYZ (crystallin zeta)
- DDIT4 (DNA damage inducible transcript 4)
- E2F2 (E2F transcription factor 2)
- EGF (epidermal growth factor)
- EIF2AK1 (eukaryotic translation initiation factor 2 alpha kinase 1)
- EPCAM (epithelial cell adhesion molecule)
- ERGIC3 (ERGIC and golgi 3)
- FAM13A (family with sequence similarity 13 member A)
- FOLR1 (folate receptor alpha)
- FOXO4 (forkhead box O4)
- FUCA1 (alpha-L-fucosidase 1)
- FXR1 (FMR1 autosomal homolog 1)
- GABARAPL1 (GABA type A receptor associated protein like 1)
- GBE1 (1,4-alpha-glucan branching enzyme 1)
- GFPT1 (glutamine--fructose-6-phosphate transaminase 1)
- GLUL (glutamate-ammonia ligase)
- GPNMB (glycoprotein nmb)
- GUSBP11 (GUSB pseudogene 11)
- HBP1 (HMG-box transcription factor 1)
- HMGCR (3-hydroxy-3-methylglutaryl-CoA reductase)
- HMGN3 (high mobility group nucleosomal binding domain 3)
- HSD17B11 (hydroxysteroid 17-beta dehydrogenase 11)
- HSPA1A (heat shock protein family A (Hsp70) member 1A)
- IGFBP2 (insulin like growth factor binding protein 2)
- IGFBP3 (insulin like growth factor binding protein 3)
- IGHM (immunoglobulin heavy constant mu)
- KDM5B (lysine demethylase 5B)
- KLHL24 (kelch like family member 24)
- LPAR1 (lysophosphatidic acid receptor 1)
- LPGAT1 (lysophosphatidylglycerol acyltransferase 1)
- MAOA (monoamine oxidase A)
- MARCHF8 (membrane associated ring-CH-type finger 8)
- MICB (MHC class I polypeptide-related sequence B)
- MKRN1 (makorin ring finger protein 1)
- NDRG1 (N-myc downstream regulated 1)
- NEDD4L (NEDD4 like E3 ubiquitin protein ligase)
- NKX2-1 (NK2 homeobox 1)
- NPTX2 (neuronal pentraxin 2)
- OXTR (oxytocin receptor)
- P4HA2 (prolyl 4-hydroxylase subunit alpha 2)
- PDCD4 (programmed cell death 4)
- PEG10 (paternally expressed 10)
- PNRC1 (proline rich nuclear receptor coactivator 1)
- PTOV1 (PTOV1 extended AT-hook containing adaptor protein)
- QPRT (quinolinate phosphoribosyltransferase)
- RAB17 (RAB17, member RAS oncogene family)
- RBP1 (retinol binding protein 1)
- RNASE1 (ribonuclease A family member 1, pancreatic)
- SAT1 (spermidine/spermine N1-acetyltransferase 1)
- SCG5 (secretogranin V)
- SCNN1A (sodium channel epithelial 1 subunit alpha)
- SELENBP1 (selenium binding protein 1)
- SELENOP (selenoprotein P)
- SFRP1 (secreted frizzled related protein 1)
- SLC2A3 (solute carrier family 2 member 3)
- SMS (spermine synthase)
- SNAP23 (synaptosome associated protein 23)
- SOCS2 (suppressor of cytokine signaling 2)
- STC2 (stanniocalcin 2)
- STOM (stomatin)
- TFAP2C (transcription factor AP-2 gamma)
- TGFBI (transforming growth factor beta induced)
- TIMP3 (TIMP metallopeptidase inhibitor 3)
- TMEM41B (transmembrane protein 41B)
- TMT1A (thiol methyltransferase 1A)
- TNS1 (tensin 1)
- TOM1L1 (target of myb1 like 1 membrane trafficking protein)
- TXNIP (thioredoxin interacting protein)
- UCHL1 (ubiquitin C-terminal hydrolase L1)
- UGCG (UDP-glucose ceramide glucosyltransferase)
- WFDC2 (WAP four-disulfide core domain 2)

Down-regulated or lower (98):
CSTA EZH2 H4C3 LSM7 RRS1 MCM4 HOPX KANK1 TOR3A SFN KIAA0485 CCDC85B TUBA4A TMEM126B BRCA1 SPRR1B HOMER2 NPM3 MCM6 GINS1 GLRX2 CENPU GALE NQO2 INPP4B
RANBP1 PAFAH1B3 AQP3 MELK TUBB2A HIRA F12 PYCR1 PLN MCM3 NOP56 PRIM1 KRT23 SDC1 S100A8 DGKZ FUT4 MRPL12 FEN1 PRKD3 EFS EIF5A SERPINB2 SMAD3 SLC5A6
PHLDA2 SERPINB5 SPRR1A SRM JUN TRIM14 GATM EIF4EBP1 CILP METRN SNAI2 MYC LOXL1 PNP ABLIM1 HAUS7 IRAK1 PHLDA1 FABP5 MYBL2 KRT14 KLF4 EREG GINS2 CLTB
S100A9 NXT1 S100A7 PRKCA RPP25 S100A2 DTL SPRED2 CXCL14 CCND1 SRSF7 CRYBG1 BHLHE41 CDK4 YBX3 DESI1 TCFL5 SPINK2 TLCD3A CDC25A SMAD1 CDC45 PRPF19
